Organism: Homo sapiens
Source: BioGRID ORCS
Library: Human Improved Genome-wide Knockout CRISPR Library (CRISPRn, knockout, Cas9)
Format: Pool, negative selection
Genes scored: 17988
Analysis: MaGeCK
Hit criterion: Score.3 (FDR) < 0.05
Study: Chai AWY (2020), PMID 32990596

Hits (1321):
CENPM, RPL13, CRCP, AURKB, MRPL34, TPI1, RPS19, SRSF2, WDR18, POLD1, FAU, SF3B5, PHB1, GPN2, DDX54, RUVBL2, PSMA7, UBE2M, PPP1R8, RPL28, NRF1, XAB2, RRM1, RPL36, PRPF31,
PSMB5, PSMG4, ALG2, RPL3, POLR3A, SNRPD3, CSTF3, LSM7, RAN, UBA52, PLK1, GPN1, SNU13, PHB2, DTL, CDIPT, PRMT1, WDR73, PUF60, SF1, KIF23, RAD51, IARS1, SPC24, CKAP5,
PES1, INTS9, GRIN2B, POLA2, SBDS, UBE2I, MARS1, NAA50, SEC13, ATP6V0C, POLR2F, DDX56, BUB3, INTS6, DHDDS, POLR2L, OSGEP, BRF1, DDB1, PRPF19, PSMA6, TELO2, AARS1, GSPT1, RANGAP1,
MEPCE, NDOR1, CSNK1A1, SNRPD1, COPS5, NCBP2, RRS1, GTPBP4, EIF1AX, RPP21, SF3B4, CHCHD4, HNRNPL, SNRNP25, DHPS, RPLP1, NIFK, DYNLRB1, MDN1, NARS1, TBCD, TONSL, TUT1, SARS2, CENPA,
PPIL2, MCM2, PRPF8, MRPS21, POLR2A, PFDN5, CTDP1, GINS2, PKMYT1, POLR2G, MRPL21, EIF3D, IMP3, CARS1, TAF6, DKC1, NAT10, RPA3, EFL1, SOD1, MED27, LSM4, PSMB4, ELOB, SNW1,
NXT1, PWP2, EIF6, PPAN, PAK1IP1, BIRC5, RTCB, GINS4, CCT3, PCBP1, LSM2, EIF3A, ERCC3, MAX, FARSA, GMPPB, ESPL1, POP5, TSR2, RPL23, GPX4, HIRA, WDR43, PRIM1, MCM7,
BANF1, CDC27, QARS1, TSLIG1, RPP25L, RPS23, NOL9, RPL11, CSE1L, FDXR, CTCF, RBM14, RBBP4, HYPK, SMU1, ELL, CTR9, COPB2, TRNT1, EIF4A3, FNTB, TRAPPC8, RPL13A, NVL, SYMPK,
INTS11, SNUPN, TICRR, POLRMT, RPS20, POLR1B, TRAPPC1, TTC27, SARS1, CDT1, SF3B3, TBCB, ATP5F1A, ARPC4, EIF3I, HSPA9, PMF1, ECD, CCT8, STN1, POLR2C, SDHC, PSMB2, CLP1, SRSF7,
TXNL4A, PPP2R1A, LAS1L, CPSF3, FNTA, WDR77, RPAP1, CIAO2B, CDC16, XRCC6, VARS1, SF3B6, PSMC3, CAND1, USP5, RPL8, VPS28, TUBGCP4, DMAP1, COPB1, BRF2, MYC, EIF5A, PSMD2, MARS2,
POLR3K, DDX39B, CPSF2, TIMM10, RPS12, OTUD5, NIP7, VCP, METTL16, EGFR, CDK1, HAUS5, POP1, MFN2, ALDOA, SACM1L, ELAC2, HAUS1, NCAPG, UXT, PAM16, NUP88, TFIP11, MCM3AP, TOMM22,
MFAP1, DDX5, GRWD1, SNAPC3, MED11, YARS1, PSMD11, AQR, PPWD1, MCM5, THOC3, POLR3B, PCID2, DDX49, SRP19, TUBA1B, COPS8, SRBD1, CRNKL1, SNRPD2, ARIH1, DOHH, CNOT3, GNL3, RACK1,
SNAPC2, ATP6V0D1, ZPR1, RCC1, RSL1D1, HSCB, ANAPC1, GTF3C5, RPL10A, RNGTT, PSMD12, PDCD7, IGBP1, GNB1L, SNRPB, RRP9, INCENP, RBMX, LONP1, GTF2E1, BOP1, TOP2A, SART3, ARL2, RFC5,
DNMT1, SAE1, ATP5F1D, LUC7L3, COPZ1, HCFC1, TOP3A, PARS2, PPP4C, EXOSC6, H2BC9, NLE1, ILF3, MVD, MAK16, PSMB3, ANAPC10, ABCE1, ZNF407, EEF2, SF3A3, WDR75, PTPMT1, LETM1, NELFCD,
TUBGCP6, GTF2A2, NOSIP, SRSF1, DHX33, EIF3F, NOP16, MCRS1, SNRPA1, NCAPG2, TIMM13, ATP6V1A, H2AC17, PSMC6, TUBG1, CHAF1A, DBR1, TAF1C, NUBP1, POLR1H, SUPT6H, GUK1, ADAT3, OGT, PRC1,
CAPZB, CRLS1, TRMT5, RRP1, USP39, POLR2D, HNRNPK, RPL18, SKIC8, COPS6, GINS1, RPA1, CDC20, EIF3J, DNM2, DDOST, WDR33, TAFAZZIN, URB2, U2AF1, TYMS, FIS1, NUTF2, RPS11, SNAP23,
NUDT21, NOP56, SHQ1, CHEK1, NAA15, AAMP, TTI2, GEMIN7, MOCS3, SNRPF, DUT, EIF3B, EIF1, YRDC, UFD1, USP37, RFC2, NHP2, TBL3, EFTUD2, KAT8, THOC2, NPAT, LYRM4, MTREX,
VPS25, ZFX, CYB5B, NOL7, NUP85, SCD, EDC4, MED26, WDHD1, TPRKB, EIF2B5, POLR2I, OGDH, EXOC3, THAP1, COPA, EIF2S3, ELP1, PRPF4, RRM2, SMC5, RPA2, ANAPC2, RPS3, MYBBP1A,
MTPAP, ATP6V1B2, DDX18, ELP4, DLST, NPLOC4, ATP6AP1, NDUFS7, ATP5PB, RPF1, FDX2, UTP20, TTC4, GPKOW, TARS1, POLD2, SRP54, CCNK, ACIN1, RPL18A, RPL27A, RPS8, COPG1, PRPF38A, LTO1,
TUBB4B, CHMP2A, EIF2B4, LAMTOR2, TRIAP1, ANAPC11, KNTC1, RPS7, EDF1, PDCD11, POLR2E, SMG5, SMC4, RPL36A, POLR3E, ESS2, EIF2S1, GEMIN4, USP7, PDPK1, POLR1F, NUCLEOLIN, YJU2B, POLR1C, PRELID1,
RPP30, CCNA2, SRSF11, IMP4, PSMB6, ABCB7, DDX10, DDX20, CMPK1, ANKLE2, POLR3C, KATNB1, WDR70, YARS2, CFAP298, ZWINT, GTF3C4, RAD51C, ACTL6A, BRD4, SLC35B1, QRSL1, POLE, NSF, NSL1,
GGPS1, ABT1, PRPF38B, BANP, UTP4, RPS9, ZRSR2, FOSL1, CDC23, PTPA, DDX21, RPS21, SMC6, UBE2C, SNRNP70, PRELID3B, DDX6, LSG1, CHAF1B, MRPS12, NCBP1, SINHCAF, KRR1, SPRTN, DCTN5,
SPOUT1, EIF1AD, PRMT5, SDE2, WARS1, NOP58, MRPS26, AMBRA1, EPRS1, CDK2, TSR1, RPLP0, HEATR1, NDUFS2, TFB2M, MED12, FBXO42, ALG1, ACTR10, ING3, DDX41, PSMD3, HARS1, UPF1, PFDN2,
ORC6, PLK4, FBXO5, ACSL3, PSMG3, RPF2, KIF18A, VWF, HMGCS1, RPL15, TRMT112, DHX35, MRPL47, POLR1E, PRPF40A, FARSB, PHAX, PLRG1, COPS2, NOP9, FBXW11, KRABD4, COPE, HJURP, PSMA4,
PYROXD1, CIAO3, ENO1, CLASRP, PPP1R12A, RPS24, MPRIP, GEMIN5, DTYMK, THG1L, SSBP1, CENPW, PGGT1B, PCYT1A, NFRKB, TUBB, ZBTB17, MED20, DYNC1H1, XRCC5, MRPS6, ARMC7, NAPA, BCS1L, UTP6,
PREB, CDC123, TOE1, SIN3A, DNAJA3, MCM3, PISD, WDR48, JUNB, GNL2, CDK9, MCM6, RRN3, DDA1, CSNK2B, DYNC1I2, ADAR, WDR82, DHX37, WDR3, PSMA3, DGCR8, SRCAP, RABGGTB, CCT7,
CEBPZ, NTF3, GRPEL1, DNAJC11, PCNA, AIRIM, NDUFA11, KARS1, EIF2B2, WDR83, CCAR1, METTL1, INO80, MRPL41, TAF1, RPS13, YJU2, GTF2B, YAP1, SNRNP35, CIAO1, MRPL10, UTP23, RFC4, RPL27,
EGR1, RPLP2, CHMP6, CTU1, MTG1, RPP38, PELO, GARS1, MAD2L1, MRPL36, PSMD6, CINP, RRP7A, PSMB7, RPL19, RFC3, EIF4A1, INTS3, LIN52, IPO13, VPS52, SUGP1, PIK3C3, MAT2A, ELK1,
BIRC6, CDK6, MRPS25, HTATSF1, MED18, TEN1, BYSL, RAD51D, EMC7, LIAS, CTNNBL1, PPP5C, PAFAH1B1, AFG3L2, LCE2A, TRAPPC3, CDC37, VMA22, PPIL1, SBNO1, CHERP, DDX24, DIMT1, NOC2L, TEX10,
H2BC4, U2AF2, UBA3, DHX15, SMC1A, MAGOH, GEMIN6, UBTF, USP10, BUD23, YAE1, GTF3C2, POT1, GAK, INTS2, UBE2L3, UBE2S, UBR5, GMNN, GTPBP8, AFG2B, ACTB, SCGB1C1, NCAPH2, ATP5F1B,
ATP5PO, NDC80, DCP2, SSRP1, SNF8, LARS1, SMG6, RBX1, SMC2, METTL17, SUPT4H1, TRRAP, TIMM29, RPS5, TTC1, DARS2, SSU72, NCAPH, SEC63, RHEB, COPS4, TLK2, KDM8, GATB, PFN1,
KIF18B, GRB2, NDUFB7, EIF4G2, MED29, KANSL3, NDUFA13, KNL1, WEE1, PSMD13, HAUS7, LSM5, RAE1, RBBP5, EFR3A, RPUSD4, RPL37A, RTF2, GTF2H1, EWSR1, MBTPS1, MTG2, RMP24, TACC3, SRFBP1,
CPSF1, SNRNP40, ZBTB35, NSMCE1, TUBGCP3, TXN, SRSF3, ATP6V1E1, CDC7, YTHDC1, NDUFA6, NDUFV1, EXOSC9, CDK7, SYF2, GNL3L, TAF10, UTP25, PSMA2, COQ2, WAC, RBM17, RPS4X, EXOSC3, ASCC3,
POLR2B, MRPS34, ATXN10, WDR7, RPL35, RPS14, EIF2B3, THOC5, LRPPRC, RPE, XRN2, TP53RK, ALG13, RCL1, DSCR4, EXOSC4, COX5A, HDAC3, H2BC13, PPP1R7, KLF5, GINS3, NUBP2, EIF3M, MED6,
DAP3, PSMA5, IL9R, MRPL19, LSM11, PTPN11, TIMM44, PPP1CB, URB1, CXXC1, MRPL46, RIF1, ADSL, PABIR1, ZBTB7A, CTC1, RPN1, BUB1, LSM10, RBBP6, ARID2, DDX59, OIP5, ASH2L, GEMIN8,
TXNL4B, E4F1, UBL5, GBF1, UTP11, NUP160, ERH, GABPB1, SDAD1, PMVK, CLNS1A, ELP3, SNAPC1, KCMF1, UTP18, SLC25A3, HNRNPH1, MTO1, GTF3C1, KPNB1, NAA10, PPA1, EXOSC2, AURKAIP1, HAUS4,
TINF2, ALG14, RMP64, WDR24, HSD17B10, BCLAF1, ABCF1, RBM19, ISCU, DCTN3, TADA2B, MRPL57, NUP205, CDC45, MED31, DHX8, VMA21, FSAF1, CDK11A, WDR1, CCNH, DBF4, SRF, SAMM50, ATP5F1C,
PAF1, URI1, PIK3R4, NOL6, DDX1, SPDL1, URM1, COX4I1, BMS1, UPF2, KRTAP5-10, PPP2CA, SMC3, SRSF6, PPP1R14B, TAF12, GPS1, TOPBP1, TMEM242, TRMT61A, MLST8, PINX1, SREBF1, MRPL55, NKAP,
NUP43, ANAPC4, DDX28, METAP2, PITRM1, USPL1, SRP72, BRIX1, NUS1, TAF1A, MIOS, AHCY, NDUFA3, CMTR1, MAD2L2, RNF20, NUP153, INTS5, SLC39A7, ZCCHC7, SEC61B, STRAP, RAMAC, RPAIN, TEDC2,
TFAM, YPEL5, NSA2, SCO2, AFG2A, MRPL20, OPA1, MCMBP, NDUFAB1, RTEL1, VMA12, PKM, CDC73, GMCL1, PPAT, F8A3, MTRF1L, PPIL4, DIS3, VRK1, CENPE, EXOSC8, ATP5MG, MED28, NHLRC2,
NUDCD3, IFITM3, AHCTF1, ALYREF, MRPS22, NEDD8, MYH9, RNASEH2A, PSMA1, SRPRB, NDUFC2, IPO11, YKT6, PSMD7, PPP1R15B, SS18L2, POP7, LIG3, RIOK2, RTN4IP1, TUBGCP2, SEC61A1, RABL2B, MVK, TUBE1,
AATF, UBA1, SPCS3, ETF1, TANGO6, TRAPPC5, SNRNP200, IARS2, NDUFA8, ZNHIT2, NOL10, PPA2, CHCHD3, COQ4, XPO5, POLR2M, CTU2, FIP1L1, KIN, TUBA1C, TFB1M, CWC22, HAUS6, MED21, RPP14,
CAD, MRPL38, SMARCB1, NDUFB2, CENPN, YME1L1, MRPL14, RNH1, HINFP, DROSHA, TCP1, ALG11, EXOSC5, ATP6V1H, CIRSR, RPL14, PSMC4, H2BC8, ATR, SEH1L, FARS2, MRPS2, DDX27, REXO2, SLU7,
BCAS2, DDX47, POLR2H, CDC40, YPEL1, SAFB, MRPS14, NDUFAF8, CENPC, MAEA, GPATCH1, ACLY, KIF11, RRAGA, MRPL54, TSEN34, TOMM40, UBE2D3, PAXBP1, UTP14A, PGD, TFDP1, LAMTOR3, GPS2, SCAP,
MED23, NUP54, TIMM9, NOP53, PELP1, BUB1B, ATP6V1G1, MED16, ARCN1, CDK5RAP3, SON, DCTN2, WDR55, TPR, NAA20, XRN1, ACTG1, NRBP1, PDRG1, NUP133, MCAT, RPL31, EIF4G1, NUP93, TMEM230,
MRPL4, METTL14, TTI1, RIOK1, CCDC86, GLRX5, AXIN1, POP4, FXN, MED4, MASTL, SRSF10, INTS10, MED30, MAPK1, KIF4A, AMD1, SEPSECS, SNRNP27, HDAC2, CCDC12, MRPL27, EXOSC7, MRPL37, DICER1,
ELOF1, MRPS24, NELFA, PSTK, MSL1, HMGA1, EMC3, ZC3HC1, GTPBP3, SPRING1, TRPM7, TBCA, MRPS5, RPL5, TNPO3, MRPL23, MRPL28, NDUFA9, RBM25, NEDD1, GOSR2, PRR13, ZNF830, FCF1, LIMS3,
EIF3G, TIAL1, NELFB, TEDC1, LTV1, EMC4, NOL12, PDSS1, NUP214, SETD1A, VEZT, NOP14, ANKRD52, WDR12, NUDC, TOMM20, BPTF, POLA1, ST3GAL1, RMI2, DARS1, NSMCE4A, NGRN, MRPS18C, RPS19BP1,
PABPN1, NSMCE3, SAP30BP, MIPEP, PGS1, MTOR, NAF1, WDR25, MTFMT, NDUFS5, PSMD1, NUP62, BNIP1, MTX2, DPH3, INTS1, ANAPC5, MRPS11, MATR3, SUV39H2, ZNF574, TFAP4, MRPL43, ATP1A1, LDHA,
NUP155, GTF2A1, MRPL17, TRUB2, H2BC3, SUPT16H, NCAPD3, VHL, CENPL, SNRPC, TAF8, SF3A1, SUPV3L1, AIFM1, ZNF561-AS1, RPL38, TTK, PYURF, MRPL44, MRPS35, RBBP8, SMG7, RICTOR, DONSON, SLC25A38,
SMG1, CENPK, PRP4K, RPL7, RINT1, SASS6, LSM6, RPN2, PNPT1, JAK1, COX17, TUBGCP5, TSG101, MRPL40, TOP1, NOP10, WDR36, WDR74, SLC39A10, NSFL1C, ZNF207, MMS22L, YY1, ATP5PD, TMEM119,
NDUFB9, PSMD14, GTF2F1, RTTN, ISG20L2, CCDC174, CCDC6, TRMT6, TEFM, EEF1G, CDC42, VBP1, GEMIN2, GET4, NOL8, DIAPH1, PCBP2, RPSA, CANT1, DNAJC8, RACGAP1, DHX9, ZNF148, NDUFB4, RPL32,
HAUS2, ELP5, LARS2, CHCHD1, VPS16, STAG2, XRCC2, SPCS2, EPC2, CRIPTO, IDH3A, AASDHPPT, PFDN1, SSB, TIMCC, RPS15A, XRCC3, SF3B2, RPS6, TIMELESS, NOLC1, EEF2KMT, SCO1, NDUFB3, DNAJB6,
RBBP7, UTP15, TAF1B, RPL23A, HSPA8, RPL6, EIF3CL, ORC4, POLE2, 729574, CCT6A, RPL26, RPS15, LSM3, SPC25, ALG1L1P, EEF1A1, RPL17, RGPD6, BCL2L2-PABPN1, FAM86B1

Screen: Cell-essential genes in SAS
Authors screened for genes whose KO resulted in decreased fitness in this oral squamous carcinoma cell line
Cells: SAS (Tongue Cancer Cell Line)
Setup: Timecourse, 18 Days
Phenotype: cell proliferation
